RFX4
Homo sapiens, Harmonizome dataset CM4AI KOLF21J CRISPRi Gene Perturbation Atlas

regulatory factor X, 4 (influences HLA class II expression). This gene is a member of the regulatory factor X gene family, which encodes transcription factors that contain a highly-conserved winged helix DNA binding domain. The protein encoded by this gene is structurally related to regulatory factors X1, X2, X3, and X5. It has been shown to interact with itself as well as with regulatory factors X2 and X3, but it does not interact with regulatory factor X1. Alternative splicing results in multiple transcript variants. [provided by RefSeq, May 2011] (NCBI Entrez Gene Database, 5992)

Set type: gene perturbation
Association: gene-gene perturbation associations by differential expression of gene A following perturbation of gene B
Measurement: gene expression by RNA-seq

Increased expression (228):
NUGGC, CCR7, PLB1, SCART1, SLC28A3, KHDC3L, PGA3, TAS1R1, WNT8B, SLC12A3, GMFG, NLRP10, OR2L2, DEFB106B, TRAT1, UBE2U, GUCY2D, C3orf22, C1orf141, TDRD6, HEPHL1, NAA11, SMTNL1, CACNG3, PROC,
IFITM10, AMDHD1, TMPRSS6, TMPRSS15, TMPRSS12, LKAAEAR1, AMPD1, ABO, LGALS2, ASGR2, ZAR1L, LVRN, NMUR2, SPAG6, PCDHGC4, CCDC87, NNMT, RS1, GOLGA7B, VTN, MS4A4E, OR52H1, CCDC92, GNLY, IL6,
SLC16A11, ASB15, DNAJC5G, MEOX1, SPDYE6, SLC22A14, PCDHA3, FAM187B, COL7A1, PCDHA7, ELF4, ABCC3, AKR1C2, NHLRC4, KCNJ9, KCNT1, PAX3, PAX7, CSMD3, NOL3, TUBB8, NEU4, UCP1, APOBEC4, CABS1,
MUC1, GLUD2, PCDHB4, HES4, HES3, MIP, PNMA5, IL5RA, TAS2R1, PDK4, FBXO40, TBX1, HK3, UTS2B, HLA-DQA1, TPPP3, ACP4, CDH17, TRARG1, SLC22A24, DEPP1, SLC11A1, CAGE1, C2CD4D, PCDHGA4,
MUC19, CLEC18C, TEX19, MYMK, PRSS33, C17orf113, HLA-G, IL21, LAMB3, LMX1B, PLA2G5, LIF, GOLGA8N, TMA7B, LGALS12, PRH2, PENK, CD27, TMPPE, H4C14, TRIM7, PFN4, ORM2, GOLGA6D, EPOP,
ASAH2, SMYD1, CAPN6, AVPR1B, MCHR1, ZAR1, PCDHGB4, RAX2, PCDHGB7, CYBB, BOLL, TOPAZ1, LRRC74B, DEFB134, MAEL, ADIRF, ABHD1, CXCL13, DUSP9, VN1R1, GLYATL3, GLOD5, KRT222, CTAGE4, CXCR6,
SELP, AQP6, DCLK3, POF1B, CAMK2B, EXTL1, MAMDC4, DNAJB13, APLNR, OR56A3, EDN3, GBP7, LCNL1, NOTCH2NLA, KIAA1191, ICA1, MRGPRF, C6orf62, COA6, PSMD10, SHLD1, VILL, LIAT1, LRAT, ARPC3,
KIF2C, PRRT1, GPR183, C4orf51, RNF128, PM20D1, SLC5A2, TSLP, ZNF12, HS3ST3A1, KDM4A, CD177, RGPD1, PDLIM3, TMEM14A, TMEM205, PRDM6, SFMBT2, NDUFA10, PLEKHG3, SLC16A13, MIPOL1, TRAFD1, SDAD1, P2RX3,
UPF1, R3HCC1, SOCS4, FUS, DDX42, GABRQ, COPG2, ZNF75D, HECTD2, AHDC1, RAB23, RBM46, KLC3, CETN3, KRT10, GPHRB, SLK, BUD31, DCAF12L1, SEMA6B, ZNF805, APAF1, CARMIL2, XTBD1, ALG11,
FARSB, CLDN12, PEX3

Decreased expression (113):
H2AC7, ZNF25, FGF20, LYPD3, TECTA, DEGS2, C17orf78, RASD1, TRPM2, CHAD, REC114, POU3F4, MAPK11, PRR4, POPDC2, NLRP7, FNDC7, WNT3A, PCDH8, GJA4, TNS4, ADH6, PLIN4, PFKFB1, ALDH1A2,
OVOL1, VCX3B, SMIM36, LINGO3, HLA-DOB, RELN, TAFA3, CSRNP1, TTC9B, GABRR1, CLEC4C, RPA4, DMRTA1, EBAG9, TMPRSS9, DOK1, DMAC2, SRFBP1, RPSA, MMP16, CPT1C, IGFLR1, PNPLA7, PRICKLE3, TYMP,
PRR16, ERI2, G3BP1, CDK5RAP3, BRD10, ZDHHC11, TMEM208, SEC61A2, CCL2, EFR3A, NR5A2, SS18L1, SYPL2, LRRC37A, C1QTNF4, ARHGAP32, CTXN1, ZMYM2, ST7, GDF15, CLDN23, TRABD2A, MYCL, NFE2L2, PCSK4,
KCNJ3, C10orf95, RAI1, INMT, THBS3, CLPSL2, ZSCAN20, LOC124904542, HPGD, BTN3A2, CLSPN, HYKK, IRAK3, OCIAD1, ZNF287, PDCD7, ALKBH4, SH2D3A, RAB14, ZNF524, FN3K, XKR8, CEBPB, CCND3, RBM14,
CNOT2, FUT2, RBM15B, RBM33, RRBP1, EFCAB11, DNAJC3, DCLRE1C, CDKL4, TTYH2, MCF2, SLC71A2, TTC9
